LJP005 A375 24H-HG-5-113-01-3.33
Homo sapiens, Enrichr library LINCS L1000 Chem Pert

Set type: genes differentially expressed after treatment with a drug or compound
Resource: https://clue.io/

Up-regulated or higher (57):
- ABLIM1 (actin binding LIM protein 1)
- ACAA2 (acetyl-CoA acyltransferase 2)
- ACKR3 (atypical chemokine receptor 3)
- APOLD1 (apolipoprotein L domain containing 1)
- ASNS (asparagine synthetase (glutamine-hydrolyzing))
- ASS1 (argininosuccinate synthase 1)
- ATF3 (activating transcription factor 3)
- BEX1 (brain expressed X-linked 1)
- CD55 (CD55 molecule (Cromer blood group))
- CDKN1A (cyclin dependent kinase inhibitor 1A)
- CES2 (carboxylesterase 2)
- CHAC1 (ChaC glutathione specific gamma-glutamylcyclotransferase 1)
- COL8A2 (collagen type VIII alpha 2 chain)
- COMP (cartilage oligomeric matrix protein)
- CSRP2 (cysteine and glycine rich protein 2)
- DDB2 (damage specific DNA binding protein 2)
- DHDDS (dehydrodolichyl diphosphate synthase subunit)
- EGR1 (early growth response 1)
- EGR2 (early growth response 2)
- EIF5A (eukaryotic translation initiation factor 5A)
- EPAS1 (endothelial PAS domain protein 1)
- EZR (ezrin)
- FOSB (FosB proto-oncogene, AP-1 transcription factor subunit)
- GADD45A (growth arrest and DNA damage inducible alpha)
- GDF15 (growth differentiation factor 15)
- H2BC12 (H2B clustered histone 12)
- IFI6 (interferon alpha inducible protein 6)
- ISG15 (ISG15 ubiquitin like modifier)
- JUNB (JunB proto-oncogene, AP-1 transcription factor subunit)
- LGALS4 (galectin 4)
- LIMCH1 (LIM and calponin homology domains 1)
- LITAF (lipopolysaccharide induced TNF factor)
- LONP2 (lon peptidase 2, peroxisomal)
- MAFF (MAF bZIP transcription factor F)
- MCL1 (MCL1 apoptosis regulator, BCL2 family member)
- NEAT1 (nuclear paraspeckle assembly transcript 1)
- NFKBIB (NFKB inhibitor beta)
- NR4A2 (nuclear receptor subfamily 4 group A member 2)
- NR4A3 (nuclear receptor subfamily 4 group A member 3)
- NUDT9 (nudix hydrolase 9)
- OGT (O-linked N-acetylglucosamine (GlcNAc) transferase)
- PLAC8 (placenta associated 8)
- PSENEN (presenilin enhancer, gamma-secretase subunit)
- RABAC1 (Rab acceptor 1)
- RBP1 (retinol binding protein 1)
- RHOB (ras homolog family member B)
- RPS27L (ribosomal protein S27 like)
- SLC6A14 (solute carrier family 6 member 14)
- STAM (signal transducing adaptor molecule)
- SYT17 (synaptotagmin 17)
- TFF1 (trefoil factor 1)
- TFF2 (trefoil factor 2)
- TMEM259 (transmembrane protein 259)
- TNFRSF11B (TNF receptor superfamily member 11b)
- UFM1 (ubiquitin fold modifier 1)
- YWHAE (tyrosine 3-monooxygenase/tryptophan 5-monooxygenase activation protein epsilon)
- ZMAT3 (zinc finger matrin-type 3)

Down-regulated or lower (81):
SFN, UBE2C, KIF11, H2AX, NCAPG, TUBB6, BUB1, IDH2, DKK1, IGF2BP3, FXYD2, PBK, TGFBR2, PTX3, CDC25B, WASHC4, ENDOD1, CCNE2, ECT2, PSIP1, MAP4K4, LMNB2, CENPE, CENPF, CEP55,
ITGAE, KIF23, CDK1, ASF1B, CCNF, NQO1, HMGB2, PRC1, APOD, KIF14, PLCB1, PDZK1IP1, SPARC, CSTA, PLPP3, RRM2, KRT5, MELK, TOP2A, JADE2, CENPU, SHCBP1, ENPP2, ATAD2, MKI67,
PTGDS, FBXO5, FN1, PLOD2, THBS1, CCNA2, CXCL14, JAG1, MCM10, SYT1, IGFBP3, PDGFRA, DTL, KCTD12, NRP1, CKAP4, DLGAP5, GPER1, FOXM1, LTF, ASPM, TCN1, MYBL2, STMN1, SMC4,
TACSTD2, COL4A2, SUCLG2, MAD2L1, SRPX, BASP1
